Set: C9ORF96 knockdown 96h HT29
Species: Homo sapiens
Database: Enrichr library L1000 Kinase and GPCR Perturbations
Set type: genes differentially expressed after knockdown, knockout, mutation or overexpression of the named gene
Resource: https://clue.io/

Up-regulated or higher (300):
ABCF2, ACACA, ACKR5, ACOX3, ADRB2, AJAP1, ALAD, ALDH2, ALKBH1, ALOX5, ANGPT1, ANKRD55, ANXA2P1, APBA1, APOBR, APOC4, ARF1, ARR3, ART1, ATP10A, ATP11B, ATP13A1, ATP6V0A4, AZIN1, BAD,
BCL2L10, BFSP2, BLTP2, C2CD2, C3orf52, CACNA1I, CACNB2, CACTIN, CBLB, CCDC181, CCDC71, CCDC82, CCDC85B, CCT4, CCT8L2, CD4, CDC16, CDKAL1, CEBPA, CFAP74, CHD3, CHMP1A, CHMP7, CLCN1, COL19A1,
CPLANE2, CRYBA4, CST8, CTSE, CYB561, CYP2C19, CYSLTR2, DAPK2, DCC, DDRGK1, DDT, DFFB, DGKG, DLGAP1, DLGAP2, DLST, DNAJB12, DNASE2B, DND1, DNM1, DPM1, DPP3, EDEM1, EEF1A1, EEF2KMT,
EFR3B, EIF5, ELP6, EP300, EPHB2, ERN1, ERN2, ESRRA, FAM182B, FAM32A, FBXW2, FCGR1BP, FKBP9, FLJ11292, FRMD8, FTCD, FTSJ1, GABRG2, GADD45B, GATB, GBX1, GDF9, GGCX, GJC2, GLRA2,
GLRX3, GML, GPATCH8, GPBP1L1, GPR107, GPT, GRHL2, GSN-AS1, GUCY2D, GUK1, H1-6, H2AC4, HDHD3, HOXA3, HSD3B1, HSPB1, HTR5A, HYAL4, ICOS, IGHMBP2, IGKC, IL13RA1, INTS11, INTS14, INTS5,
IQSEC2, ITCH, JTB, KAT6B, KCNH1, KCNH4, KCNS3, KIR2DL3, KIR2DL5A, KIR2DS2, KIR2DS3, KIR2DS5, KIR3DX1, KLHL35, KRT19P2, KRT38, KRTAP5-9, LAG3, LINC01558, LINC01565, LINS1, LLGL1, LMAN1, LNPEP, LOC100507009,
LOC100507284, LOC389906, LOC730227, LONRF3, LPAL2, LRIT1, MAD2L1BP, MAP1S, MAPK3, MAST1, MCOLN1, MED15, MGAT2, MOCS3, MORN1, MRM1, MRPL24, MRTFA, MTMR2, MVK, MYBPC3, NARF, NCBP2, NCDN, NCR1,
NECAP1, NELL1, NEUROD2, NHLH1, NME1, NOP2, NOS1, NOVA2, NPAS3, NPPA, NR4A1, OCLM, OPN1SW, OR1D2, OR2J2, PCNX2, PDE11A, PDGFA, PGLYRP4, PLA2G10, PLA2G15, PLEKHO2, PMS2P3, PNMA3, POLDIP2,
POLR2K, PPAT, PPIL2, PPP1R37, PRDM11, PRKAR1B, PRKCG, PTGES2, PYGL, R3HCC1, RABEPK, RAC3, RACK1, RBFA, RPAIN, RPL17, RPL19, RPL23A, RPL3, RPL41, RPRD2, RPS14P3, RPS18, RPS24, RRS1,
RUSF1, S100A5, SCAND2P, SCARB1, SCLY, SCUBE3, SKIC8, SLC16A5, SLC31A2, SLC46A3, SLC49A3, SLC5A4, SLC5A7, SLC6A5, SLC8A2, SLIRP, SPAM1, SPP1, SPRING1, SRD5A3, SREBF2, SSR1, SSX5, SSX7, STK17B,
SUGP2, SULT1B1, SULT1E1, SUPT3H, SUPT4H1, SYT12, SYT2, TAAR5, TAF1, TAF5L, TAF9B, TBC1D17, TBC1D19, TBC1D4, TBX5, TCTN1, TDRKH, TESPA1, TEX13B, THTPA, TMED2, TMED9, TMSB4Y, TNFRSF4, TPMT,
TRGV5, TRIP11, TSC22D3, TTLL5, TTLL7, TUB, TUBA8, ULBP1, UNC5C, UTP11, UXS1, VPS37A, VRTN, WASF3, WRNIP1, YJU2, ZBTB3, ZC3H3, ZFHX2, ZNF280A, ZNF556, ZNF576, ZNF609, ZNF639, ZSCAN32

Down-regulated or lower (300):
RND1, CSDE1, LHPP, TAF1B, TLR6, IFNA5, BMP15, ITGA1, DELEC1, PKMYT1, RSBN1, APOM, PGRMC2, TUBA4A, ILRUN, CCL7, TREH, TIMELESS, ITGB5, PPP1R8, TUG1, CDC6, FOXC2, HOMER2, ANP32A,
FOXE3, WASL, QRICH1, PACS1, C2CD5, FAN1, OR1A2, LRRC75B, OR7A10, CELSR1, ZMYM4, VSTM4, PEF1, VAPB, CIAPIN1, MTR, HBP1, DNMT3L, ZZEF1, RPS28, LRRC47, GTPBP10, ZMYM6, LGALS8, TOX4,
ARMCX6, PKD1L1-AS1, ITGB1, SLC25A30, EXOSC1, CEPT1, KLK5, PCDHGA11, ATG14, CDC20, TNFRSF21, HMGB3P1, LYPD3, MFN2, SOX14, PIWIL1, SPON1, DGKQ, SRSF2, MRPS14, RNF2, NXT2, TPM4, SET, TTLL3,
OMD, SNHG14, PBRM1, NR2C1, GIPR, UPK3A, VANGL1, PPP3CB, TCHH, CCDC91, PREX2, KIF22, UGGT1, TCF20, KRT76, SEC14L4, TUBG2, GNRH1, RAVER2, TIGD6, LIN7A, PHKG1, GC, TAL1, MYO1B,
NEFH, AFDN-DT, RPN1, EBF2, TEF, CALB2, PI4K2A, TMEFF1, HOXB8, SOX1, SRBD1, LAMB4, DERA, PTGDR, IRGC, LRRC2, MEAK7, RS1, CORO2A, POU1F1, TAOK3, ADGRV1, DTL, IGFBP7, LIN28A,
AMOT, GPX5, PLXDC1, RTEL1, ABHD17B, CKAP2, MILR1, GPR27, ANXA4, FAU, KRTAP4-7, DSG1, SLCO1A2, NKX3-2, FAM215A, MAGIX, LOC100287590, RANGRF, CDK4, FBXO4, RPP30, PCNA, PLA2R1, UBE2N, ATP8B3,
CEP162, ENPP1, ANP32A-IT1, DRP2, NGDN, NSL1, VWA7, NPEPL1, GP2, RUBCN, RAB40A, BBOF1, KLHL23, PRPSAP2, KLKB1, SLC5A6, UBE3C, USP2, COL1A1, GPR75, H3C7, TUBA3D, SURF2, HAO1, HMHB1,
SFT2D2, EFHC2, OXCT1, METAP2, ADGRL1, LARP7, TACSTD2, ZNF157, GINS3, RNH1, RUFY3, LOC100130331, HMGXB4, NRDE2, DKFZP547G183, KLRA1P, ASB9, SGCD, RPE65, MYLK3, SCCPDH, B4GALT6, DNAJB5, IFNA6, RFC5,
MLST8, THADA, LONP2, AGBL3, BPNT1, LRCH3, PATJ, TTC4, STK38, TRMT44, TREX1, EIF3F, ITGB1BP2, CDK1, PPIA, EFCC1, OR2B6, SLC17A6, SNTA1, FOXJ2, PRDM16, DSC3, RAD51B, SNPH, TYW2,
SPX, CCL13, NFIC, SCAPER, SFSWAP, VPS45, ZXDB, SLC25A21, NHERF2, ABCC9, ARL6IP4, HOMER3, RRP15, SCRN1, USP13, ABCA1, KIAA0319, TMLHE, JPH2, PMS2P4, TACC1, MGST3, PRPS1L1, FBXL6, RAB33B,
YOD1, ADAM19, CIRBP, DYNC1I1, FAT1, LOC51145, SOCS7, MLLT1, PURG, GPR135, CAPN1, CSTF1, GYPB, RBM19, CNTN2, KIF11, ACAA2, LOC282997, PTPRU, ACHE, GAPDH, RABGAP1L, FOXB1, BPESC1, MYOD1,
STEEP1, GRIK3, H2AC15, RPLP0, EPHA7, ZNF202, E2F1, GLRA3, OCLN, NUP54, PCDH11X, TNFSF8, MAGEL2, CDC42, DLGAP5, AHNAK2, VAV2, PCDH11Y, RPL39, OLFML1, GYPE, CSRP1, HIC1, PLXNA2, FKBP4
